GABRG1 knockdown 96h HEPG2
Homo sapiens, Enrichr library L1000 Kinase and GPCR Perturbations

Set type: genes differentially expressed after knockdown, knockout, mutation or overexpression of the named gene
Resource: https://clue.io/

Up-regulated or higher (300):
AAAS, ACE, ACLY, ACSL6, ACTB, ACTL7A, ADAMTSL2, ADCYAP1R1, ADGRL3, AKAP4, ALPK1, ANAPC2, ANP32A, ANP32CP, APRT, AQR, ARF1, ARHGAP28, ARR3, ARSD, ATF7IP, BBC3, BCL9, BIN3-IT1, BMP2K,
C11orf16, C1QTNF1, CALCR, CANT1, CBR4, CCAR2, CCDC25, CCDC40, CCL17, CCZ1, CD44, CDC42EP4, CDH15, CDK12, CDKL3, CDKN2A-AS1, CDX4, CFAP410, CFTR, CHAF1B, CHEK2, CHIA, CHRNA4, CHRNE, CIITA,
CLBA1, CLEC2D, CNKSR2, CNOT4, CORT, CPN2, CPOX, CRB1, CRHR2, CRTC1, CS, CWF19L1, CYB5B, CYC1, CYP2A6, DCK, DDB1, DDX49, DNAAF11, DNAL4, DPAGT1, DTX3, DUX4L8, ECH1, EFR3B,
EIF3A, ELOA2, ENOSF1, EPM2A, EPN2, EXOC7, FAM224A, FASTKD3, FEV, FGFR2, FHOD1, FLI1, FLJ11292, FRK, FRMPD1, GAL3ST1, GAPDH, GDF10, GFOD2, GLP1R, GNPTAB, GPR17, GPR37L1, GPR6, GPR85,
GRIP1, GRK4, GRM3, GRM5, HBE1, HCN2, HLA-DMA, HLA-DRB4, HMBOX1, HPF1, HRG, HRK, HSD17B3, HTR1A, HTR7, IFNA1, IFNA16, IL20RA, IMPG1, ITGA9, KCNJ14, KIF16B, KIF5C, KIR3DL1, KLHL35,
KLHL4, KRT4, KRTAP2-4, LAMA1, LBX1, LCT, LDAH, LIMD1, LIMK1, LINC00588, LINC00837, LLGL1, LOC647070, LPAR2, LRRC14, LY6G5C, MADCAM1, MAPK1IP1L, MAPK4, MCM4, MERTK, METTL8, MGC2889, MON2, MOSPD3,
MPP2, MTMR3, MUC5AC, MYO3A, MYRF, NBR2, NCAPH2, NECTIN1, NEK1, NOL12, NOVA1, NPHP1, NPVF, NR2F6, NR5A2, NRDC, NTSR2, NUCKS1, NUDC, OASL, OGT, OR11A1, OR12D3, OR1E1, OR7C1,
OVOL2, PAK5, PAPOLB, PATZ1, PCDHA5, PCDHA6, PCDHGA11, PCDHGC3, PDX1, PHF21A, PHF7, PIK3CG, PIK3R2, PIK3R3, PLCD1, PLEK, PLK4, PLP1, POU6F2, PRKACG, PRKDC, PRKN, PRM1, PRRG3, PSMC3IP,
PSORS1C1, PTPN22, PTPRF, PUM1, PYCARD, R3HDM1, RAD52, RANBP10, RARS1, RBM25, RBM26, REC8, RFPL3S, RFX3, RHOBTB3, RLBP1, RNPS1, RPAIN, RPL26, RPL37A, RPS11, RPS20, RPS29, RRP8, RUFY1,
S1PR5, SCTR, SEC23IP, SELPLG, SEPTIN6, SERPINH1, SF1, SFI1, SH3GL1, SH3GL3, SH3PXD2A, SHC1, SHCBP1L, SIGLEC15, SIM1, SLC25A14, SLC25A30, SLC26A1, SLC6A11, SMG6, SMR3A, SNRPE, SORBS3, SPICE1, SPIDR,
SPINT3, SPRED2, SPTLC3, SSTR5, TACR1, TAF1, TAPT1, TAS2R14, TAS2R3, TCERG1, TCF3, TECTA, TEF, TEX12, THRA, TIAM2, TIMELESS, TMCO6, TMEM143, TMEM45A, TMSB4Y, TNIK, TP53I11, TPPP3, TRGV5,
TSPAN2, TTC21B, TUBA8, TYMS, ULBP1, VCAM1, VCL, VDAC1, VENTX, WDR59, WIF1, WSCD2, XCR1, XPNPEP3, XRCC4, YBX2, ZC2HC1C, ZFHX2, ZNF154, ZNF324B, ZNF516, ZNF667, ZNF771, ZNF81, ZNRF4

Down-regulated or lower (300):
H2AC11, GPR3, TRAPPC3, RPIA, COL19A1, PTH, ST6GALNAC2, RFPL1, TAX1BP1, ENTPD1, ELOVL1, FRMD1, RAB5A, MAP4K2, CHRD, PTPRJ, STX2, H4C13, ADCY1, KL, HNRNPAB, ARL4C, TTC38, TUBA1A, CLN6,
LMAN2L, EFR3A, INTS15, LOC51145, MCM6, SRF, SUV39H2, LARP6, TMPRSS15, TRIM62, RPL29, MBNL1, HRH4, MPP3, KSR1, TWF1, SLC5A4, CATR1, MLNR, GNAT1, DNM2, NALF2, LOC389906, JMJD6, TEX10,
ST3GAL4, EDF1, GCNT1, CDY1, B4GALNT1, GPC5, TBX19, LASP1, GNS, RPS24, NUDT7, RPL7, CCDC82, SAA3P, CAMK2G, RABIF, C1orf159, TXNRD1, JAK3, KMT5B, PAX5, ZNF674, BPHL, SSX7, LZTR1,
SLC6A15, CA5B, MUTYH, MTMR7, FMO6P, VENTXP1, SLC5A12, SOX14, OR1A2, DOC2B, MCHR1, PVR, GABRA3, IFNA2, GDF11, PIK3R5, TNNI3K, RAVER2, SPEN, TMCO1, AASDHPPT, NGF, CRCP, MTMR10, ANXA7,
MEP1A, MRPS16, COL13A1, SCAND1, ANKRD36BP2, PSG3, TLCD3A, HTATSF1, CARD10, ACBD4, DNM1L, AFTPH, APOL1, NHLH2, SAMD4A, SLC49A3, GTPBP10, STOML1, ZWILCH, IST1, GPR35, HIC1, FKBP1B, TUT7, HMGB1,
HOXA4, GNAQ, YEATS2, DNTTIP2, CCNP, ZMIZ2, H4C6, AGFG1, PDGFB, TNMD, TTTY2, IL13, CD177, APBB1, LEMD3, SEMA7A, GSTM2, MTHFR, ACKR2, ANXA11, UGGT1, KNL1, ZNF358, BCOR, OR2J3,
LGALS3BP, GTF2A2, GNGT1, FAIM, RCOR3, RNF126P1, GRM1, HDAC9, ADAM18, FBXO4, DROSHA, FASTKD4, SRP54, NXPH3, TRPM6, FOLR1, JPH2, ITSN2, NAA15, RARS2, LIF, ADPRM, SLC15A2, HTR6, ELAVL3,
PTTG3P, GJC2, KRT38, MIA2, CLDN4, TMEM41B, TLL1, FAT1, EMC3, CDIPT, PLCB2, CEACAM21, AIMP2, MLLT1, TEFM, INSL6, TBL1Y, VASP, SLC39A6, DSCAM, PRKRA, OTOF, ZNF208, SUGCT, GSTM1,
MGAM, MSH6, EPHA5, SMPD1, ADAP1, PPP1R11, BTN2A3P, STAT2, ALDH7A1, NPAS1, FAM182A, SULT4A1, EBAG9, RBM17, PROZ, ACTR1B, YBX3, WNT6, CNPPD1, NCKIPSD, SPO11, LINC00474, UPP1, PPARD, SIGLEC8,
ESD, RAC1, VSIG10, PAWR, GNAI3, PPP2R5B, RPN2, IL12B, PNPLA6, RRH, PQBP1, OGG1, PMS2P2, TAS2R8, SLCO1A2, RPL21, MRPS34, PSMC6, PAXIP1, LILRA1, PYGO1, ARMCX4, KCNH1, AKAP9, TBC1D31,
PYGB, PAQR5, CMA1, CHRM2, ATP5MG, CNKSR1, ANKH, PSG6, VPS51, LHX5, KCNJ15, CHRNB3, ISCU, TSR2, CDKL5, UBE2N, H1-6, IFNA7, KCNC4, GML, GAN, BMPR2, RPS27A, BTC, AVL9,
CRH, LILRB2, SIDT2, ABCC10, MTDH, RAB14, F2RL3, NUP107, LINC01565, CA4, SLC6A7, UEVLD, HERC3, RHO, ARHGAP10, RNASE1, TESK1, BCAR3, EXOC6B, FAM66D, OSBPL10, AP4E1, POMT1, NPLOC4, USP49
